MGS716 Murine age10wk left ventricle female transverse aortic constriction estrogen receptor beta KO v sham GSE18224
Mus musculus, Enrichr library SysMyo Muscle Gene Sets

Study: GSE18224
Set type: genes differentially expressed in disease samples or models against controls
Resource: http://sys-myo.rhcloud.com/

Down-regulated or lower (119):
2010001K21Rik 2310040G07Rik A430046D13Rik Acaa2 Acadvl Acsl1 Actr3b Adamts7 Adhfe1 Aldh1l2 Ankrd63 Ano10 Apbb1 Aplp2 Aqp7 Asb15 Bcl2l11 Ca14 Camk2a Camk2d Carns1 Ccdc141 Cenpf Cep128 Ces1d
Clcn3 Coq7 Ctnna3 D2hgdh Dcaf12l1 Dhrs7c Dip2c Gpt Dusp10 Dusp18 Ech1 Egflam Eif4ebp2 Epb41l3 Etfa Fblim1 Fgf13 Fgf16 Firre Gfra1 Gm16316 Gpr22 Hadh Hhatl Hsdl2
Idh3a Ift81 Il15 Itgb6 Kcnj5 Ky L2hgdh Lamb3 Laptm4b Lingo3 Magi3 Mccc1 Mitf Mpped2 Mpv17 Mrgprh Mtus2 Neo1 Npc1 Ogdh Opn4 Paqr9 Pdzrn4 Pfkfb1 Phkg1
Pim3 Pla2g4e Pla2g5 Plekha5 Plxnb1 Ppara Ppil1 Ppl Ppm1k Ppm1l Ppp1r26 Ppp6r3 Pptc7 Prkce Pygm Pygo1 Qsox2 Rap1gap2 Rbfox1 Ret Rnf207 RP23-425N12.2 Rxrg Sdhc Selenbp1
Slc16a10 Slc20a2 Slc22a3 Slc25a20 Slc26a6 Slc36a2 Spta1 Stard3 Stum Suz12 Sybu Syde2 Tbc1d10c Tmem47 Tnfaip8 Tsnax Ubr2 Wnk2 Zfyve21
